Organism: Homo sapiens
Source: Harmonizome dataset Carcinogenome Chemical Perturbation Carcinogenicity Signatures
Set type: small molecule perturbation
Association: gene-small molecule perturbation associations by differential expression of gene following small molecule perturbation
Measurement: gene expression by L1000 assay

Increased expression (10):
TCEA2 CCDC85B MAMLD1 WDR7 EPN2 TIAM1 PSMD10 ADRB2 FGFR4 TLCD3A

Decreased expression (11):
MT1X, LAP3, PPP2R5E, ANKRD10, ITFG1, KRT14, PRCP, CD58, CDK4, RBM34, HEATR1

Gene list: CRCGN016_MCF10A.TP53.M_24H:B06
DMSO perturbation at 24 h in MCF10A.TP53.M (Carcinogenome)
